Organism: Homo sapiens
Source: Harmonizome dataset Carcinogenome Chemical Perturbation Carcinogenicity Signatures
Set type: small molecule perturbation
Association: gene-small molecule perturbation associations by differential expression of gene following small molecule perturbation
Measurement: gene expression by L1000 assay

Increased expression (394):
CDPF1, CEMIP2, FHL2, ABHD4, INPP1, SQOR, DRAP1, NUDT9, POLD4, VAT1, GNAI1, SERPINE1, DDB2, REXO2, FOSL1, TP53I3, TRIB1, MAPK13, BLCAP, STAP2, GRB10, CYTH1, PHLDA3, DUSP6, RAP1GAP,
FSTL3, TXNRD1, MICALL1, PPARG, AEN, TIGAR, RALB, TUBB6, SQSTM1, ACOT9, PRKCD, BECN1, FAH, UBE2A, IER3, MAP7D1, IL4R, TIPARP, MVP, RNF103, LRP10, SMAD3, CCDC90B, LOC122526780, GCLM,
SPSB1, HECTD3, MICAL1, FASN, MAFG, SKIC2, PLK3, TRIP4, TNFRSF1A, RAB11A, WASHC3, CDS2, FDXR, FAM50A, LOC102724023, PSMD2, RRAGC, TERF2IP, COQ10B, SRP14, EPS8L2, SERPINB6, ATP6V0E1, BTG2, ALDH3A1,
GSDME, UBAP1, DUSP11, LAMB3, ZMAT3, XPC, PMAIP1, MIDEAS, MOSPD1, GCNT3, EPHA2, HSD17B11, SPATA20, ITGAV, H2BC21, CAP1, HSPB8, ZFP36, ITPKC, DNAJB4, AMZ2, PPME1, PFN2, NECAP2, BATF,
TLR4, CABYR, RIOK3, EXOC1, SLC75A1, TNFRSF10B, RHOC, CIB1, ORMDL2, TNFRSF21, PDCD6IP, LIF, CTSL, KDM3A, BAD, TOMM34, TRIM16, HEBP1, LAMC2, DNAJB1, PPP4R1, ATOSB, UPK1B, SYNGR3, EIF4G3,
SCAND1, TBX3, SLC67A1, KIF3C, CCDC86, MAP1LC3B, MYH9, KIAA0319L, RAB5IF, OPTN, CYP1A1, ZNF79, BCL10, CHIC2, ID2, PINK1, CTTN, MYO6, NANOS3, TM4SF1, SH3GLB1, ARHGAP12, TNFRSF12A, TMUB2, CSRNP2,
FAT1, BLVRA, TRIP12, PCDHGA5, ATG4A, SRPX, CIDEC, MBD1, ABCC1, TSKU, RNF111, DHRS7, LPGAT1, RNF11, PLIN3, GBE1, ZNF274, PRDX1, CAVIN2, MAPKBP1, MDM2, KCMF1, ZFAND5, GPC1, AOX1,
TUBG2, GTF2B, TIMP2, SCPEP1, KDM6B, GABARAPL1, S100A3, P4HA2, TUT7, ANKRA2, BCAR3, PLSCR3, RABL6, SLCO2A1, SOCS2, GNB5, DYRK3, JPT1, TRIM38, ANXA8L1, IP6K2, SDF2, HSD17B14, ARHGEF3, APH1B,
YPEL5, COL17A1, KEAP1, DRAM1, ZNF226, ASCC3, STOM, ABCG1, RABAC1, ARL6IP5, NADSYN1, HABP4, S100A11, STX12, UBL5, FABP4, BABAM2, TMEM9B, TFE3, TMBIM1, CLK3, WDR44, HTATIP2, INKA2, ANXA4,
UGT1A10, JUN, DPP3, CDA, MX2, BMP4, MKLN1, MACF1, FILIP1L, ELF4, ETFB, AKR1B1, MTCL1, ETNK1, AMPD2, FBRS, CALCOCO1, DYNLT1, TFF2, LTBR, TBK1, APBB1, OSGIN1, ATP1B3, CCSER2,
TRADD, GDI1, ATG2A, ATF3, JAG1, RIPK1, NQO1, AKR1C3, GBP2, RPS27L, ANXA3, STAMBP, CDC50A, SERPINB8, ITGA5, MICA, H2AC6, DMTN, KIZ, CSGALNACT2, EIF2B2, ARHGEF17, EIF6, UBE2Q1, STXBP2,
FDX1, EMC7, AREG, NSUN3, RAB11FIP5, UBXN6, PROCR, WDR1, ERG, TSG101, STX3, FOSB, AKR1C1, BAMBI, GIPC1, STK17A, LHFPL2, HOPX, FBXL12, CARD10, HARS1, ZNF185, NOP10, CGRRF1, SETBP1,
RPP38, ABCC3, TRIM22, EMC3, CST4, ZKSCAN2, TMEM51, HTRA2, UQCR11, KCTD9, FERMT1, SLC2A1, ISG20, MUL1, CDR2L, ADAM17, SIRT7, VEGFC, EFL1, APOBEC3C, ARL14, JAK1, TRIP10, NTAN1, CLTB,
STAT6, ALAS1, EOLA1, CCDC92, MRPL33, FHIP2B, SMTN, RAB9A, VPS4B, CLIP4, PDGFC, ADAM9, SYNRG, GP1BA, TRPC1, ABCB6, PORCN, TRAK1, CCL18, ARID4B, PIAS3, TCN2, BAG3, CAPZA1, SEMA3G,
PFKP, DYNC1LI1, WBP1L, RANGRF, PARP4, IGFBP6, WDR13, SH3BGRL3, HMOX1, CDC42SE1, ULK1, ZMPSTE24, NCF2, FADD, DDRGK1, SRC, SFXN3, MCL1, HSPB1, DYNLT3, RASSF2, RTF2, BNIP2, IL17RA, FPGS,
WDR26, NCOA6, PLEC, VPS35, DYNC1I2, FURIN, PI4KB, GPX2, CASK, RPH3AL, RHOF, MAP3K11, PPP1R14B, HLA-C, EGR1, MYOF, MMRN2, KIFBP, NR3C1

Decreased expression (781):
APOH, MCM3, CCNA2, APOA2, AURKB, KIF15, PECR, LBR, TRMT5, FBF1, RFC4, BIRC5, CDC20, STMN1, EZH2, PROM1, CDC45, ASPM, HMGB2, CENPE, MAD2L1, OIP5, HMGN2, UBE2C, KIF4A,
NUP85, KIF20A, DSCC1, TF, MCM6, SPC25, NUSAP1, PLK1, RFC3, NUP155, TOP2A, CDK1, LMNB1, C5, SLC25A13, KIF11, NCAPG2, CCNB1, GINS2, DEPDC1, CDT1, CCNB2, MSH2, MCM7, SLC5A6,
KIF18B, MCM5, TRIP13, DLGAP5, NEK2, CPB2, BORA, KIF22, ARHGAP11A, VRK1, ELOVL6, NDC80, HMMR, USP1, TAF5, KIFC1, CBFA2T3, VAV3, GINS1, CDC6, NCAPD2, HPR, PGM1, TMEM97, MIS18A,
AUNIP, RACGAP1, TMA16, PSRC1, BRCA1, ATAD2, PIMREG, MCM4, CEBPA, LSM6, DHFR, ENOPH1, HMGCS1, UXT, TTK, H2AZ2, NUDT1, FIRRM, RFC2, SMC3, UCHL5, ASGR1, CDC25C, CEBPD, PDLIM1,
EXO1, FEN1, CENPQ, PLK4, FANCC, HPRT1, EXOSC8, MRPS27, ISOC1, PRMT7, HADH, ZMYM1, TMPO, ASS1, DTL, SLC17A2, FBXO5, MTERF3, PBK, TBC1D31, PRC1, HAT1, NIF3L1, FBL, ITIH3,
IFITM1, EHHADH, SDF2L1, ASF1B, C8A, ZWINT, DBF4, CASP8AP2, SLC2A2, MCM10, F9, KLHDC2, CENPU, THEM6, PARPBP, HMGA2, GGCT, HSPD1, TEDC2, SERPINA4, IFITM3, ADH6, TPX2, CEP192, GDPD5,
KLHL26, CDCA4, S100B, SERPINA7, C4BPA, NFYB, CHAF1B, SHMT2, FTCD, BUB1B, GPR37, SERPIND1, KIF18A, NAE1, LIAS, TK1, IFITM2, CEP57, RAD21, RRM2, SPAG5, SKI, AKR1D1, SNRPA, SERPINF2,
ERCC6L, CENPA, NID2, HMGCR, PM20D1, NTAQ1, MKI67, ZBTB14, SLC35A1, HIRA, MSH6, BCCIP, SLC30A10, GJB1, PAH, SRD5A1, PSAT1, CYP7A1, FGA, AGXT, GPHN, NCKIPSD, CENPF, POLR1F, ORM2,
NCAPH, OSGEPL1, RANBP1, SUV39H1, CDC23, POLE, MRPL16, EPHX2, ALG6, SLC44A1, POLR1G, IL17RB, H2AX, MTHFD2, SLC10A1, FANCA, PUS1, PKLR, COL1A2, FDFT1, CFHR3, CLN6, NUDT3, CELSR2, B4GALT6,
NSMCE4A, FOXM1, DHODH, TMEM267, E2F1, SETD6, VASH2, S100A1, CCNF, CFHR2, HNMT, NUP62, THAP7, NASP, PRIM1, FANCG, ANP32B, MYC, MPHOSPH9, SRBD1, CFHR5, CKS1B, FRAT2, NREP, MANEA,
OTC, TDP1, BUB1, RDH16, PDSS1, APOF, NR2F6, WDR76, DEPTOR, TIMELESS, WDHD1, NUP205, RAPGEF5, SERPINA6, SEH1L, MMP15, SERPINA10, DUT, RRM1, DCK, SLC22A7, KNG1, RMI1, TMEM209, CDCA3,
MNS1, RRP15, ADH5, LSM2, DAO, KNTC1, RNF130, GPLD1, EIF2AK1, UGT2B10, NHLRC2, OARD1, GALP, CFAP20, HAUS7, RPIA, ANG, OXR1, PTGES3, TAF4B, UNG, THOC1, MBL2, EBAG9, TUBGCP3,
COG7, APOC3, HACD3, CLMN, TMEM243, SUV39H2, ABCG5, THG1L, POLA1, INHBE, ADH1A, SPOUT1, AGGF1, RBMX, SRP9, UBA2, MTHFD1, KHK, GDF10, BRIX1, ORM1, ZNF26, LRIG3, EXOSC9, GCAT,
C2CD5, CHAF1A, MTRR, CHEK2, MAGOHB, CERS1, MATR3, AUTS2, CDK2, FANCE, HJURP, RBM12B, E2F8, SLC39A7, KLHL22, MIS18BP1, LZTFL1, CSE1L, ISOC2, COX16, SCARA3, PYCR1, PSMG1, ADGRL1, U2SURP,
RAB8A, PLG, UPB1, NLRP4, LSM5, SKA1, PAXIP1, ERBB3, FABP1, MUC16, LSM4, IPO5, GPT, UNC5C, POLR1E, MAT1A, PCK2, NEIL3, IDH2, DHX35, KIF14, MRM2, ZNF696, ANGPTL8, PRMT1,
AHSG, GAP43, AGAP1, SLC6A1, MCMBP, COL6A3, WDR70, PRKCB, AARS1, PSIP1, CYP4A11, PROX1, AP1AR, PAICS, RPUSD2, PTMA, PIBF1, RFXAP, CDK4, METTL2A, HAMP, HELLS, ZNF587B, CITED1, SERPINC1,
CDO1, ENOX1, CEBPG, GAR1, GYS2, CLASRP, KLRC1, ORC5, SMAD5, DONSON, NPM3, GABRA3, IGF2, LECT2, KIAA0513, NIPBL, TTPA, RAB33B, CDC7, PRPF19, HACL2, SLC27A5, PCOLCE, SRD5A3, E2F5,
NUS1, FZD7, ASGR2, HSD17B6, NUDT15, ZFP37, ABCE1, ZWILCH, ST6GAL1, TEX30, C8B, HERPUD1, DCP2, KDELR2, SIVA1, DTYMK, KLHDC3, NRTN, ELAVL4, REPIN1, CAMTA1, CCL16, POLA2, ITIH2, LTF,
GCSH, SGPP2, POLE2, NDC1, SEMA7A, NOX1, L1TD1, EXPH5, ITGB3BP, CDCA8, ALDH8A1, LOC102724560, PPIH, GAS2, NUP107, PRIM2, AFM, GPN3, POLD2, A1CF, CTCF, CFI, IARS2, F7, DFFB,
GLO1, GINS3, NUP43, NANS, INCENP, ST3GAL6, GTF2H4, TUBD1, ATP6V1G2, ADRA2C, ZNF124, FN3KRP, MAST3, ARHGAP5, NUCKS1, THNSL1, DELE1, BARD1, COL3A1, CHRNA5, ABL1, ST8SIA1, MAK16, ANAPC1, EPB41L2,
SIDT1, IL7, LRPPRC, GABRA2, CYB5R5, NRF1, CHL1, AMBP, TAF1A, EXOSC2, HMGB1, CENPM, PYCR3, CYP51A1, PEX5L, GPATCH1, VSNL1, SOAT2, TMEM177, NUFIP1, CPNE2, HOXB9, LOC124907090, MUC5B, LIPC,
ZNF22, ORC3, MCRS1, F13B, CNPY3-GNMT, OPCML, RAD54B, LIPT1, SUZ12, CP, CENPI, WDR18, IGFBP2, BCL7A, RGS7, CYP2C19, CHI3L1, ELP4, B4GAT1, NCAM2, SIPA1L1, P2RY6, PCBD1, CDKN3, AURKA,
DGCR6L, SARS2, MSRA, ZNF180, GLUL, FGL1, CD244, ACSM5, SLC25A1, ACTA1, IL11RA, CINP, CLIC4, ARB2A, LPAR4, REXO5, ARHGAP19, CD1C, PGAP2, CRIPTO3, HMGN1, ZNF239, TEAD4, TERF1, SGPP1,
ALG12, ZNF287, KIF23, SEPTIN7, UBE2S, COL9A1, PRR3, FBXO31, NCAPD3, ABI3BP, CCDC177, CER1, HSPB2, METTL4, CHST2, SSX2IP, RAB26, BRINP3, BLM, ICE1, RCN3, FGFR4, OBI1, RHOT1, TOMM20,
TAF9B, RBM14-RBM4, TMPRSS6, EDIL3, PAGR1, MIMS2, PDS5B, ZBED8, TIPIN, ZNF146, MDN1, RNASE4, ZNF302, LLGL2, CKAP2, TCERG1, ALDH1B1, ALDOC, RAD51AP1, CENPS-CORT, HAO2, MRPS30, ANKRD44, PNOC, EPYC,
RPA3, MTTP, COQ3, NUP88, LIN9, WRAP73, ITGA8, SULT1E1, LDLRAD4, RAB20, PNPLA3, COBL, CTNND2, ZDHHC4, CENPN, SLC11A2, POLE3, GCDH, POU4F2, GPR65, HMGN3, NAGA, UGT8, FANCI, GPR176,
SLC16A10, CCT8, ONECUT1, ENPP2, TYW2, XYLT1, SCN1A, SAE1, PTPRZ1, CLCC1, ECI1, SNRNP40, SOX5, DHPS, PDIA4, WBP11, CNTRL, NHEJ1, MVD, CLDN3, TLR5, AGPAT5, ADGRE3, EIF2S2, CYP2E1,
RIT2, INO80D, CEP83, NR1I3, TXLNG, CBX3, FAF1, EPHA4, C3, P2RX5, ZFAND1, ITM2C, POP7, SQLE, NOL11, TOR3A, DROSHA, GRID2, AMOT, PTTG1, SND1, SPRY2, ABCD3, UBE4B, NUP54,
FETUB, DCT, ZNF184, SLCO4C1, PDF, SDC2, CYP2C8, MDH2, DARS2, CNTNAP2, CAMK4, NUP93, COQ7, MRPL12, LOC124905557, TFR2, CRKL, THAP9, IGSF6, TRPM8, WNT3, ENTR1, FOXN2, SEPHS1, POLR3K,
RAB3A, AGK, RBM3, KAT8, FRAT1, KLF12, SEMA4C, PREB, CBX5, USP39, VWA1, POT1, MRPS2, TSFM, CREB3L2, TMEM70, BCS1L, VTN, FGF1, DCAF16, PCDHGA3, PLXDC2, QSER1, RAD51D, DNA2,
COASY, ANKH, POLD1, ZNF74, PARP2, KCND2, PPM1H, ZNF318, CPED1, HDAC3, KNOP1, PPT1, POLR1A, TRAIP, RNF138, NUDT21, HNRNPAB, PSMG2, MAGIX, ITIH1, SERPINF1, CALB1, SLC25A10, GPR22, ZMYM3,
CRYM, RUBCNL, TFAM, SEPTIN6, ANAPC5, SMIM8

Set: CRCGN015_HEPG2_48H:B20
dibenz(a,h)anthracene 32.86 um perturbation at 48 h in HEPG2 (Carcinogenome)
